HD Grade 2 Markers In Human Caudate Nucleus (HG-U133B) GSE3790
Mus musculus, Enrichr library HDSigDB Mouse 2021

Study: GSE3790
Set type: gene signatures collected for Huntington's disease research
Resource: https://www.hdinhd.org/

Genes (870):
Asphd2, Sorbs2, Anks1b, Cnfn, Snap47, Nbdy, Vat1l, Trnp1, Csrnp3, Tmod2, Dclk1, Tenm2, Klhl24, Fmnl2, Slc25a40, Ablim2, Rbm20, Mobp, Cfap126, Slc16a9, Ttc7b, Npl, Hps3, Pdk4, Sgtb,
Fam124a, Pgm2l1, Eid2, Prmt8, Robo2, Dlgap3, Mturn, Ccdc34, Snorc, Cyp2u1, Plekha7, Samd5, Jph3, Eif4e3, Ddx54, Faxc, Lrrtm1, Cadm1, Dync1li2, Kif5b, Klhl29, Rbms3, Homer1, Spock3, Prkcg,
B3gat2, Dip2b, Lnp1, Atpaf1, Ptpn13, Plxna4, Arhgap26, Adcy1, Smad1, Snhg8, Kmt2e, Fnbp1, Gabrd, Clip3, Ube2d3, Wasf2, Gabra4, Cntnap3, Actb, Mylk3, Map2, Atcay, Bcl11b, Meg3, Rufy3,
Tmem63c, Rbm17, Ms4a7, Hhatl, Agap3, Slc25a18, Cyp4x1, St7l, Prag1, Sowahc, Erich3, Ccnt1, Krcc1, Hes6, Rabl6, Dach1, Rab23, Rhbdd2, Nceh1, Chmp3, Mib2, Mcc, Dll1, Cfap52, Spata18,
Aida, Sez6, Pdzd4, Sub1, Irf2bp2, Kat6a, Pkia, Prkaa2, Slc44a2, Atl1, Mapk9, Mast4, Sertad4, Kcnip4, Ankrd10, Cfap300, Dnajc12, Elovl7, Mkln1, Lrrc7, Gskip, Epha7, Brwd1, Masp1, Dtna,
Cdk19, Tcf4, Gpr137c, St8sia3, Cfap36, Sox2, Rerg, Gfod1, Hook1, Fam181b, Ets1, Nfic, Pcdh10, Slc35f1, Fam81b, Dynlrb2, Malat1, Arpp21, Dgkh, Fibin, Gpsm2, Rundc1, Pcdha2, Itpripl2, Coro1c,
Fkbp5, Jph4, Rab27b, Ddr2, Parm1, Cpne4, Mkks, Ctxn1, Huwe1, St7, Bend6, Gab1, Cacna1b, Strn, Usp53, Plekhh1, Glrb, Gabrb3, Tmem200b, Wscd2, Slc35f3, Tead1, Phykpl, Cntn2, Rell1,
Mindy1, Cab39l, Ankrd44, Cacnb4, G2e3, Scaf11, Kcna2, Tln1, Rtkn, Gria3, Prkcb, Zcchc12, Syt7, Cyria, Lifr, Rassf4, Prrt1, Itfg1, Rffl, Fbxo16, Krt222, Msrb3, Hs6st2, Bbx, Ralgapa2,
Nadk2, Ngef, Csmd1, Trim9, Rap1gds1, Glt1d1, Gria2, Dlx6, Dok6, Kctd1, Sh2d5, Jakmip1, Daam1, Fat3, Smap2, Slitrk6, Gdap1, Atad1, Man2a1, Dcc, Hs3st4, Dach2, Nrsn1, Nampt, Stmn3,
Dtnbp1, Syndig1l, Cpne5, Sowaha, Lmo3, Tmtc1, Dnali1, Rgs7bp, Reps2, Elmod1, Pnkd, Chst5, Cracdl, Ppp1r1b, Lrrc4b, Cotl1, Ccm2, Dnm1l, Sema6b, Xkr4, Tra2a, Amer2, Akap5, Pcdh7, Relch,
Vstm2a, Reep3, Ndrg3, Neat1, Pirt, Caln1, Fam107b, Ptpn14, Dlg2, Llgl1, Gna13, Pcdha4b, Papln, Btbd10, Igfbpl1, Mapk1, Oprk1, Efr3b, Ikzf2, Kmt2c, Slco3a1, Map4k4, Cimap1b, Ptar1, F11r,
Crispld1, Cxxc5, Timp2, Mpp7, Ino80d, Gucy1a1, Slc7a2, Syt3, Pitpnm3, Habp4, Hspb8, Aak1, Kcna1, Arhgef26, Pmepa1, Slc24a2, Col27a1, Wls, Cybrd1, Rnf157, Mxra7, Cdk5rap2, Pmp2, Gnb4, Ankrd33b,
Myo5a, Henmt1, Sgsm1, Lpar3, Rgs8, Chrm1, Gpr27, Mir100hg, Clmn, Vsir, Zc3hav1, B3gnt5, Dgke, Sorcs1, Cep41, Uhrf1, Rnf182, Jph1, Foxn2, Itpkb, Cgnl1, Rgma, Bdh2, Cplx1, Ifngr1,
Agap2, Bmpr2, Pwwp2b, Maneal, Cyb5b, Psd2, Neto1, Pcdhac2, Ephx4, Galnt17, Syt13, Unc13a, Cfap70, Phactr3, Arrdc2, Arrdc4, Rnf135, Pacsin1, Pde7b, Slc24a4, Ell2, Lrp11, Sv2b, Boc, Sgms2,
Dnajc5, Galnt15, Enah, Lpcat2, Akap12, Vps13a, Psmg4, Rasd2, Pogk, Dst, Nav1, Caps2, Nfia, Dock5, Arhgap32, Fahd2a, Mtus1, Rbfox3, Btbd7, Rfx4, Ppp2r2c, Lgalsl2, Gprasp2, Anln, Cfap43,
Adrb1, Slc5a7, Jazf1, Rbfox1, Mta3, Golt1a, Pdp1, Mzt1, Synpo2, Celf2, Yjefn3, Ppp1r9b, Dnah5, Mafk, Camta1, Ppp2ca, Scn2a, Zic2, Cox7b, Trerf1, Nfix, Sytl5, Lrrc4c, Plppr5, Plekha6,
Ppara, Pgap4, Rhobtb3, Pcdha9, Cacna1e, Osbpl11, Arglu1, Pex5l, Bcat1, Lix1, Gabrg1, Shank2, Lrp2, Klf6, Gjc1, Tlnrd1, Hnrnpa2b1, B3gnt2, Pianp, Tmem121b, Phf20l1, Nap1l5, Snrpn, Tgfbr1, Erbb3,
Bex1, Tgfb2, Usp34, Nudt16, Plcxd2, Adcyap1r1, Trim59, Sh3bp1, Arhgap42, Stxbp5l, Map4, Sall1, Spx, Smad5, Cers1, Rassf8, Gprc5b, Nedd4l, Scn8a, Pcdhac1, Atp2b2, Mob1b, Acer3, Foxp2, Arhgap18,
Shank3, Crtap, Smad9, Nln, Trim56, Pcdha1, Rnf112, Abhd12b, Fam167a, Pcp4l1, Cnksr2, Rftn2, Sgip1, Sez6l2, Abi3bp, Mal2, Tespa1, Lcor, Kcnq5, Nxph1, Prkar2a, Kifc2, Zc3h12c, Fgf14, Ppp1r9a,
Cfap100, Fam171b, Stard4, Slc16a14, Pcdh20, Slc40a1, Pld1, Lrrc73, Tmem130, Zeb2, Itgb8, Arl6ip6, Rnf19a, Efhb, Marchf4, Tlr4, Inpp4a, Tef, Slc32a1, Cmpk2, Cp, Lonrf2, Syne1, Trim47, Cflar,
Akap10, Glcci1, Adam23, Frmpd4, Trmt13, Aff3, Arhgap21, B3galnt1, Usp40, Sema6a, Septin3, Stxbp6, Ywhag, Dlg1, Pou3f2, Tjp2, Tmem196, Hs6st3, Cdk13, Neto2, Twsg1, Sgpp2, Gfap, Hspd1, Bmpr1b,
Afdn, Cd109, Prdm16, Dner, Pcdha10, Pdpk1, Tgfbr3, Phactr2, Lats2, Gpr155, Necab1, Dnai4, Map3k8, Kcnmb4, Arhgap20, Dlgap1, Poglut3, Slc25a23, Tpm3, Slc2a13, Nfib, Mpc2, Ephb1, Rpl27a, Cnih4,
Ldlrad3, Pcdha7, Lpp, Slain1, Pcgf5, Arrdc3, Sqstm1, Vstm2l, Megf10, Fam168b, Grin2a, Garem1, C1qc, Tekt1, Tanc2, Scai, B3glct, Gng7, Shisa9, Map7d2, Tmtc4, Unc80, Dgat2, Armcx4, Kctd15,
Fam162a, Fdft1, Sfxn1, Cmtm6, Cpm, Ccny, Ano6, Phyhd1, Cnst, Fbll1, Aqp4, Rps6ka6, Tusc3, Fign, Gabrb2, Scoc, Rims1, Susd4, Tmed10, Ndufa10, Foxp1, Armc3, Nasp, Rnf150, Gpr85,
Prex1, Zmat1, Dock9, Rbm6, Emx2os, Rasgrf2, Gabra1, Wdr11, Tomm5, Zdhhc23, Arhgef7, Slc47a1, Rab9b, Pcdha5, Kif5a, Onecut2, Pnck, Trim13, Coa6, Ppp4r2, Ypel1, Zbtb41, Klhl5, Snca, Oma1,
Slc18b1, Cxcl14, Pak1, Kctd4, Tmem25, Vangl2, Epb41l4b, Pcdha6, Ppp4r4, Dcaf12, Sptbn1, Bag4, Dab2ip, Il17rd, Lratd2, Npas3, Micu3, Ksr2, Entpd2, Prkag2, Tmtc2, Erbin, Mettl9, Ap1s2, Acss3,
Synpr, Camk1d, Sphkap, Sh3rf2, Togaram2, Gask1b, Asxl1, Antxr2, Ola1, Osmr, C1qtnf4, Flt4, Gkap1, Nexmif, Arf3, Ccdc88c, Epha4, Dpp6, Taf4b, Ociad1, Lrrc10b, Zmat2, Kcnip2, Fras1, Svop,
Ociad2, Cdc50a, Nhsl1, Bola3, Far2, Slc25a27, Dgki, Higd1a, Epb41, Antxr1, Slc38a2, Mylk, Lrrn1, Leprot, Chpt1, Hipk2, Hs3st5, Mtmr10, Ptpn5, Sav1, Arhgap5, Map3k20, Lrp10, Celf5, Hepacam,
S1pr3, Banp, Exosc6, Pcdha3, Camk2n1, Bcl6, Etnk1, Ndfip2, Ankrd34a, Camk4, Negr1, Slc39a11, Kcnc1, Rundc3b, Nphp3, Trappc6b, Ndfip1, Kat2b, Napb, Cldn11, Dipk2a, Maml2, Nos1, Ube2ql1, Slmap,
Neo1, Ndufaf4, Glis2, Ric8b, Egr1, Adcy5, Hip1, Synpo, Dio2, Mro, Jpt1, Kcnma1, Unc5a, Cdh8, Bcl11a, Clic6, Diras1, Lmtk2, Rab6b, Yap1, Acap3, Thoc3, Glis3, Bcl2l11, Sspn,
Gsk3b, Arrb1, Carmil2, Lnx1, Smoc2, Jcad, Tdrd9, Steap2, Usp54, Nbea, Tiam2, Celf4, Acsl6, Pax6, B4galt6, Slc35d3, Osbpl8, Mgst1, Abracl, Fkbp11, Bok, Ubr3, Mdm4, Lysmd2, Lratd1,
Pcdha8, Ston2, Msi2, Cpt1c, Crb1, Trappc11, Slc14a1, Slc41a1, Syn2, Arl6, Crebrf, Cd36, Strip2, Ppm1k, Zbtb20, Il17ra, Psat1, Ogfrl1, Sytl4, Macrod2, Scrt1, Stx1b, Magee1, Mbnl1, Klhl13,
Plxdc2, Eif5a2, Il17rb, Prkg1, Kansl1, Svip, Trps1, Qser1, Tbrg1, Ppargc1b, Lhfpl3, Akirin2, Golim4, Fbxl16, Ube2t, Hace1, Elavl1, Igdcc4, Carnmt1, Scn4b, Pdxp, Slitrk4, Itprid2, Shc4, Ssbp2,
Cspp1, Ankrd40, Dlc1, Socs3, Scn2b, Tmcc3, Pcdha11, Bmp2k, Bbs7, Ppp1r1a, Creb5, Kif1b, Bspry, Rab39b, Irag1, Frmd6, Kiss1r, Apba1, Cplx2, Sfrp2, Lhfpl4, Nrxn3, Slc25a13, Syt4, Nebl,
Dnaja2, Lmbr1, Hnrnpu, Ssbp4, Wipf3, Dock4, Ehf, Lpgat1, Rbbp4, Smim10l2a, Prrx1, Ncs1, Slc44a1, Arpc5l, Nt5c3b, Gpr158, Dock7, Dtx3l, Larp7-ps, Rab40c
